BIIE-0246
Homo sapiens, Enrichr library LINCS L1000 Chem Pert Consensus Sigs

Set type: genes differentially expressed after treatment with a drug or compound
Resource: https://maayanlab.cloud/sigcom-lincs/#/Download

Up-regulated or higher (244):
A1CF ABCC3 ABHD14A ACAT1 ACOX2 ADAM28 ADARB1 ADCY1 ADH1B AGAP1 AGT AHR ALDH8A1 ANKRD10 APLP2 APOM AQP3 ARHGDIB ASCC2 ASPH ASS1 BHMT BICD1 BIK BLNK
BRD2 C1QA C1QB C1RL C3 C7 CALR CASP2 CCL19 CD44 CD9 CDH1 CDH2 CDH6 CDKN1B CELSR1 CFB CHPT1 CLDN10 COPS7A COTL1 CP CRABP2 CREB3L2 CSPG5
CTBP1 CTSZ CXCL12 CYTL1 DAB2 DDAH1 DDR1 DEFB1 DHRS11 DIO1 DOCK10 DOK5 DPM3 DPYD EDEM1 EHD3 EIF1AY EIF4G1 ENTPD4 EPB41L1 EPS8L2 ERG ERMP1 FABP1 FAM168A
FEZ2 FGF9 FGFR3 FLT3 GADD45A GALNT14 GAS1 GLDC GLIPR1 GNAS GPD1L GRB10 GRB7 GREM1 GSR HIP1 HLA-DQA1 HMGCS1 HMGCS2 HNMT HOXC6 HS2ST1 HSPA12A HSPA13 IFIT1
INAVA INHBB JUP KBTBD11 KCTD5 KDM5D KLKB1 KRT13 KRT23 KRT5 KRT6A KRT6B KRT7 KYNU LAT2 LY86 MAF MAMLD1 MAP7 MAZ MCM4 MCTP2 MDC1 MED24 MEF2A
MEIS1 MS4A4A MSRA MTERF3 MYO1D NAAA NAV3 NBPF10 NLK NOP56 NR4A2 NRIP1 NRXN2 OLFM1 OLR1 OPN3 OSBPL10 P4HTM PABPC3 PAK1 PAN2 PBX3 PCK1 PDGFRA PDZK1
PEBP1 PER2 PERP PFKP PGAP3 PHLDA2 PIPOX PITX1 PLA2G15 PLAT PLXNB2 PMP22 PODXL PPL PRKDC PTPRA PTPRD PWWP3A QPRT RAB14 RAI2 RBKS RBM34 RNASE6 RND3
RUBCNL S100A14 S100A2 S100A8 S100A9 SATB2 SCAF11 SELENOP SERPING1 SERPINI1 SFN SH3YL1 SIK1 SKP2 SLC1A3 SLC20A1 SLC27A2 SLC35A2 SLC37A4 SLC6A1 SLCO2B1 SMARCA2 SORL1 SPATA20 SPATS2L
SPINK2 SPINT1 SPOP SPRR1B SPRR2B SPRR3 SQLE SRGAP3 STAP2 SUMO3 SYBU TAF4 TCTA TGFA TIMELESS TIMM17B TMEM131 TMEM176A TMEM176B TRIM29 TRIP13 TSC22D2 TSPAN3 TSPAN7 TTC3
TUBGCP3 UBE3B UGDH VCAM1 VDR VSNL1 WASHC4 WT1 XYLT1 YBX3 YWHAB YWHAH ZBED2 ZEB2 ZFP36L2 ZIC1 ZMIZ1 ZNF331 ZNF512B

Down-regulated or lower (244):
ABCA12, ABLIM1, ACP5, ACTN1, ADD3, AKAP12, ALDH1A1, ALDH1A2, ALDH2, ALOX15B, ANO3, ANXA10, ANXA3, ANXA6, AQP9, ARG1, ARHGAP29, ASCL1, ATP6V0D1, ATP6V0E1, AZGP1, BAD, BAG3, BCL11B, BCL2A1,
BEX1, BEX3, BIRC3, C5AR1, CACNA2D2, CALCOCO2, CALML5, CAMP, CAV1, CAV2, CCL20, CCNG1, CD1B, CD1E, CD300A, CD48, CD55, CD59, CEACAM8, CEBPB, CENPE, CHI3L2, CHIT1, CLDN5, CLEC2B,
COL6A2, COPS2, COX7A1, CSF2RB, CTSE, CXCL1, CXCL2, CXCL3, CXCL5, CXCL6, CXCL8, CXCR2, DAPK1, DDOST, DEFA4, DLD, DLK1, DLST, DNAJA3, DNAJC7, DSC1, DSG1, DYNLT1, EEF1A2, ELOVL4,
ELOVL5, F5, FABP4, FCGR3B, FCN1, FGR, FILIP1L, FIS1, FKBP1B, FLG, FSTL1, FXYD3, G0S2, GABARAPL2, GABRP, GALNT6, GCH1, GJA1, GKN1, GNB2, GPC3, GPM6B, GRK5, GRP, GSPT2,
GSTA4, GSTM3, GULP1, HBP1, HILPDA, HMOX1, HSD17B12, HSPA1A, HSPA4L, HSPB1, HSPG2, ICAM2, IL11RA, IL13RA2, IL18RAP, IL1R2, IL32, ISLR, ITGB3, ITPR3, JAM3, KLK5, LAMA4, LGR5, LMO3,
LPL, LTA4H, LTB, LTF, LUM, MAGEA4, MAGEA6, MAOA, MDK, MECOM, MFAP2, MGP, MIA, MLLT11, MLPH, MME, MMP12, MMP8, MMP9, MNAT1, MSMB, MTUS1, MUC5AC, MYBPC1, MYL2,
MYOZ2, NAMPT, NCF2, NDN, NEBL, NEFH, NLRP2, NMT2, OGN, OLFM4, PACSIN3, PAGE4, PBK, PDE10A, PDLIM4, PENK, PF4, PGC, PGF, PGLYRP1, PKIA, PLEK, PLIN2, PLP1, POPDC3,
PPBP, PPP1R13B, PPP1R1A, PRG2, PRR7, PSAP, PSMB8, PSMC1, PTGES, PTGS2, PTK7, PTP4A3, PTX3, PYGB, RAD23B, RAP1A, RELB, RETREG1, RFTN1, RGS10, RPS6KA5, RRAGD, RTRAF, S100A12, S100P,
SCYL3, SERPINA3, SERPINB9, SESN1, SFRP1, SHTN1, SLAMF1, SLC12A2, SNAP23, SNCA, SOD2, SPON2, SPP1, SRGN, STAT3, STEAP1, STEAP1B, STK10, STXBP2, SULT1C2, SVIL, TAC1, TAGLN2, TCEAL2, TCEAL9,
TCN1, TDRD12, TESC, TFF2, THBS4, TIMM9, TIMP1, TJP2, TKTL1, TMC5, TRAPPC3, TRPV2, TSPAN8, TSPYL5, UNC13B, VNN2, VWA5A, WWTR1, ZEB1
